# CPC017 A549 24H-lawsone-10.0

Organism: Homo sapiens
Source: Enrichr library LINCS L1000 Chem Pert
Set type: genes differentially expressed after treatment with a drug or compound
Resource: https://clue.io/

Up-regulated or higher (31):
- BHMT2 (betaine--homocysteine S-methyltransferase 2)
- ABHD2 (abhydrolase domain containing 2, acylglycerol lipase)
- ATP2A3 (ATPase sarcoplasmic/endoplasmic reticulum Ca2+ transporting 3)
- DMAC2 (distal membrane arm assembly component 2)
- AOX1 (aldehyde oxidase 1)
- PLEKHH3 (pleckstrin homology, MyTH4 and FERM domain containing H3)
- CTRB2 (chymotrypsinogen B2)
- NPR2 (natriuretic peptide receptor 2)
- ALDH3A2 (aldehyde dehydrogenase 3 family member A2)
- TMED10 (transmembrane p24 trafficking protein 10)
- RPS6KA1 (ribosomal protein S6 kinase A1)
- DSP (desmoplakin)
- NSUN5P1 (NSUN5 pseudogene 1)
- BORA (BORA aurora kinase A activator)
- CHRNG (cholinergic receptor nicotinic gamma subunit)
- ZNF207 (zinc finger protein 207)
- EPRS1 (glutamyl-prolyl-tRNA synthetase 1)
- ALDH3B1 (aldehyde dehydrogenase 3 family member B1)
- PEA15 (proliferation and apoptosis adaptor protein 15)
- F7 (coagulation factor VII)
- ZNF10 (zinc finger protein 10)
- CHD3 (chromodomain helicase DNA binding protein 3)
- COX7B (cytochrome c oxidase subunit 7B)
- XBP1 (X-box binding protein 1)
- AMDHD2 (amidohydrolase domain containing 2)
- MBNL2 (muscleblind like splicing regulator 2)
- GNL3L (G protein nucleolar 3 like)
- ELK4 (ETS transcription factor ELK4)
- HEMK1 (HemK methyltransferase 1, mitochondrial release factors N(5)-glutamine)
- CTTN (cortactin)
- PYY (peptide YY)

Down-regulated or lower (40):
- ASS1 (argininosuccinate synthase 1)
- CD164 (CD164 molecule)
- BIRC2 (baculoviral IAP repeat containing 2)
- IGF1R (insulin like growth factor 1 receptor)
- CEP76 (centrosomal protein 76)
- GCAT (glycine C-acetyltransferase)
- GRN (granulin precursor)
- CTBP2 (C-terminal binding protein 2)
- RPP38 (ribonuclease P/MRP subunit p38)
- ARHGAP26 (Rho GTPase activating protein 26)
- HOXB8 (homeobox B8)
- RNMT (RNA guanine-7 methyltransferase)
- ARID1A (AT-rich interaction domain 1A)
- DYRK1B (dual specificity tyrosine phosphorylation regulated kinase 1B)
- STAMBP (STAM binding protein)
- HMOX1 (heme oxygenase 1)
- ACKR4 (atypical chemokine receptor 4)
- DNAI2 (dynein axonemal intermediate chain 2)
- CAPN10 (calpain 10)
- LHFPL6 (LHFPL tetraspan subfamily member 6)
- PPBP (pro-platelet basic protein)
- OR10J1 (olfactory receptor family 10 subfamily J member 1)
- DIMT1 (DIM1 rRNA methyltransferase and ribosome maturation factor)
- HNRNPA3 (heterogeneous nuclear ribonucleoprotein A3)
- GJB3 (gap junction protein beta 3)
- AHCYL2 (adenosylhomocysteinase like 2)
- COPS7B (COP9 signalosome subunit 7B)
- IL6ST (interleukin 6 cytokine family signal transducer)
- GFUS (GDP-L-fucose synthase)
- HDC (histidine decarboxylase)
- OGFOD1 (2-oxoglutarate and iron dependent oxygenase domain containing 1)
- BIRC3 (baculoviral IAP repeat containing 3)
- KLHL22 (kelch like family member 22)
- ABHD6 (abhydrolase domain containing 6, acylglycerol lipase)
- DBH (dopamine beta-hydroxylase)
- ABI2 (abl interactor 2)
- COPS8 (COP9 signalosome subunit 8)
- CDKN2D (cyclin dependent kinase inhibitor 2D)
- XPNPEP2 (X-prolyl aminopeptidase 2)
- COCH (cochlin)
